Gene list: Vincristine-0.05 mg/kg in Saline-Rat-Heart-3d
Species: Rattus norvegicus
Database: Enrichr library DrugMatrix
Set type: genes differentially expressed in rat or human cells and tissues after a compound
Resource: https://ntp.niehs.nih.gov/drugmatrix/

Up-regulated or higher (339):
Abra, Acaa2, Acads, Acta1, Acta2, Actn2, Actr10, Adam15, Adamts1, Adamts9, Amfr, Anapc5, Ankrd13c, Anp32e, Anxa1, Aopep, Apln, Apoo, Arap1, Atf3, Atp1b1, Atp2b1, Atp5f1c, Atp5f1d, Atp5mf,
Bag1, Baiap2, Bckdhb, Bckdk, Btf3, Bzw1, Calm3, Capg, Cav3, Cavin3, Ccdc80, Ccl2, Ccn2, Ccnd2, Ccni, Cd74, Cep19, Cfl1, Chd4, Chmp6, Cic, Ckm, Cnn2, Cnn3, Cnpy3,
Col14a1, Col1a1, Col4a1, Col5a1, Col5a3, Col6a1, Col6a3, Cops4, Cops9, Copz1, Cox6a2, Cox7a2l, Cox7b, Cryab, Csrp1, Csrp3, Dab2ip, Dhrs11, Dnajc9, Dnlz, Dnpep, Dot1l, Dram2, Eef1b2, Eef1g,
Eef2, Ehd2, Ehd4, Eif5b-ps1, Eln, Emc10, Enc1, Esam, Etf1, Etfb, Fabp4, Fahd2a, Fam107a, Fam111a, Fam120a, Fam162a, Fam98a, Fbxw5, Fh, Fhl1, Flna, Fth1, Furin, Fxr2, Fzd5,
Gadd45a, Get4, Gfpt2, Glul, Gnb1, Gpihbp1, Grn, Gsta2, Habp4, Hcfc1r1, Hhatl, Hip1, Hipk2, Hk1, Hmgb2, Hmgn1, Hmox1, Hnrnpk, Hrc, Hspa4, Hspb6, Hspb7, Hspe1, Hypk, Ibsp,
Icam2, Ifngr1, Ifrd1, Igfbp6, Il2rg, Inha, Irf2bpl, Irf7, Itgb1bp2, Itpa, Kank1, Kcnk3, Kdelr1, Kifc1, Klc1, Klf9, Klhl41, Lama4, Lamb1, Lamb2, Lamp1, Lamtor2, Larp4b, Lcn2, Ldb3,
Ldha, Ldhal1, Ldhb, Lgals1, Lgals3bp, Lmcd1, Loxl1, Ltbp4, Lyve1, Macrod1, Mfap5, Mfn2, Mgp, Mif, Mki67, Mpnd, Mrpl21, Mrpl27, Mrpl28, Mrpl30, Mrpl32, Mrpl4, Mrpl42, Mrps14, Mrps16,
Mrps28, Mrps35, Mxd4, Myadm, Mybpc3, Myh9, Myl3, Mypn, Napa, Ndufa10l1, Ndufa3, Ndufaf8, Ndufb10, Ndufb5, Ndufb7, Ndufb8, Ndufs6, Ndufs7, Ndufv2, Neurl2, Nexn, Nfib, Nid2, Nisch, Nme2,
Nop53, Nt5e, Nudt3, Obscn, P2rx5, Pacc1, Pacsin3, Pcbp4, Pcolce, Pcsk6, Pdia3, Pdk4, Pdlim1, Pdlim3, Pdlim4, Penk, Perp, Pfdn1, Pfkl, Pgk1, Phldb1, Phospho1, Pitpnb, Pklr, Plbd2,
Plcd1, Plcg1, Plec, Pmm2, Pmpca, Postn, Ppp2ca, Prc1, Prxl2b, Psenen, Psma5, Psma6, Psmb4, Psmc1, Psmd2, Psme2, Ptgr2, Pth2r, Ptpn11, Pts, Pxmp2, Qki, Racgap1, Rack1, Raly,
Ramp2, Ran, Rbbp7, Rbis, Retsat, RGD1563521, Rnf10, Rnf19a, Rock2, Rpl10a, Rpl23, Rpl29, Rpl32, Rpl35a, Rpl6, Rpp14, Rps10, Rps20, Rps6, Rps8, Rpsa, Rtl8a, Rufy1, S100a16, S100a4,
Samd9, Samm50, Scn1b, Serpinh1, Sertad1, Sh3bgrl3, Smad5, Smap2, Snrpb, Son, Sparc, Spink8, Spop, Srrm2, Ssr2, St3gal5, Stat3, Stk10, Stmn1, Swi5, Tagln, Tagln2, Tbca, Tcp1, Tfam,
Tgm2, Timm8a1, Timp2, Timp4, Tln1, Tmed9, Tmem126a, Tmem134, Tmem147, Tmem222, Tnfaip1, Tnfrsf12a, Tnni3, Tob2, Tpm1, Tpm2, Tpm4, Tpt1, Trappc1, Tsc2, Tsc22d1, Tuba1b, Tubb4b, Tubb5, Tyrobp,
Uba2, Ube2l6, Ubxn6, Ucp2, Usf2, Usp5, Vegfa, Vegfb, Vim, Wbp1l, Wdr1, Wdr18, Xirp1, Zfp330

Down-regulated or lower (261):
Acad8, Acadm, Acat1, Ackr3, Acox1, Acsl1, Adora3, Auh, Akr1b1, Akt1, Alas2, Ankmy2, Anp32a, Araf, Arhgap21, Arid2, Atad1, Atp5f1a, Atp5mc2, Atp5mc3, Atp5po, Babam2, Bag3, Banf1, Bcas2,
Bmal1, Bmpr2, Bpgm, Bri3, C1qbp, C20h6orf136, Calm2, Canx, Casq2, Cavin1, Cavin2, Cbr4, Ccdc126, Ccng1, Cd36, Cd48, Chchd3, Churc1, Cisd1, Clpp, Clpx, Col4a5, Cox18, Cox8b, Cs,
Csde1, Ctla2a, Cxxc5, Cycs, Dcn, Ddx6, Decr1, Dek, Depp1, Dhrs7c, Dlat, Dlc1, Dmac1, Dock9, Dsp, Dstn, Egln1, Egln3, Eif3a, Emc2, Fbh1, Fhl2, Folr1, Fos, G0s2,
Gclm, Gdi2, Gfm1, Gja1, Glod5, Golga7, Gypc, Hadh, Hadhb, Hikeshi, Hipk1, Hmga2, Hopx, Hprt1, Hrg, Hspa8, Id1, Id3, Idh3g, Ier2, Inhbe, Ints13, Itga7, Itm2c, Jam2,
Jtb, Jun, Kansl2, Kat2b, Kcnj8, Kdm5b, Kgd4, Klf4, Klhl7, Kmt2b, Lamp2, Lamtor1, Lamtor3, Laptm4b, Lhfpl6, LOC690109, Mag, Mat2b, Mavs, Mccc1, Mcee, Mcrip2, Mdh1, Mdh2, Mfn1,
Miga2, Mims1, Mlip, Mpc1, Mrfap1, Mrpl15, Mrpl16, Mrpl53, Mtch2, Mtmr2, Mtus1, Mylk3, Ndfip1, Ndufb11, Ndufs2, Nedd4, Nek7, Nlgn2, Nnt, Nr0b2, Nudt4, Ogt, Ola1, Otud4, Pacsin2,
Pcca, Pcmtd2, Pecr, Pgam1, Pla2g5, Plekhb2, Pln, Pmp22, Pnrc1, Pnrc2, Pole4, Popdc2, Ppargc1a, Ppp1cb, Ppp1cc, Ppp1r14c, Ppp1r18, Ppp1r3c, Prdx1, Prph, Psma1, Psmd11, Psme1, Ptcd3, Rab11a,
Rbm18, Rbm39, Rbpms, Rcan2, RGD1561181, Rgs2, Rgs5, Rhoa, Rpl10, Rpp30, Rps11, Rps15, Rps3a, Rrad, Rraga, Sar1b, Schip1, Scn7a, Scp2, Sdcbp, Sdhb, Sdhd, Selenop, Sert1, Sgcb,
Sh3bgr, Slain2, Slc16a1, Slc25a20, Slc25a3, Slc25a4, Slc38a2, Slpi, Snapin, Snw1, Sod2, Sorbs1, Sorbs2, Sparcl1, Srd5a3, Srsf11, Dst, Sypl1, Tacr1, Tefm, Tfrc, Timm17a, Timm21, Timm23, Tjp1,
Tle5, Tmcc2, Tmed2, Tmem38a, Tmem41a, Tmem65, Tns1, Tomm22, Tpd52l1, Tprg1l, Trak2, Trappc2, Trim72, Tsen34, Tspan12, Txnip, Ube2b, Ubl3, Ubqln4, Ugp2, Uqcc2, Uqcrc2, Uqcrh, Use1, Usp14,
Usp33, Vdac2, Vdac3, Vezf1, Vps29, Vps51, Wls, Ythdf3, Ywhah, Zfp36, Zfp36l1
